# CPC006 NCIH596 6H-ku 0060648 trihydrochloride-10.0

Organism: Homo sapiens
Source: Enrichr library LINCS L1000 Chem Pert
Set type: genes differentially expressed after treatment with a drug or compound
Resource: https://clue.io/

Up-regulated or higher (90):
PIN1P1, ELP4, LINC03124, PTPN21, COPS7B, RASA1, DIMT1, CDKN1B, ASAP2, CALU, CALCRL, DR1, BRD3OS, UCP3, ZNF10, KCNF1, GCLC, ACSF2, PATJ, SRCAP, OGFRL1, ITIH4, ERC2-IT1, BCL2, SFRP1,
DLGAP2, PTPRC, HAVCR1, NPR1, PTPRF, HTR3A, GFAP, NPM1, MYDGF, FRS2, NRG1, CRISP1, IPPK, ARID1A, CLASP2, MLX, PPP6R1, NOTCH1, IMPG1, NCR3, AGL, GALR2, ZNF821, BIRC2, ZNF365,
TF, CHRDL1, HNRNPUL2, CDC14A, KPNB1, NOX4, ADAMTS7, MEAK7, ACOT9, LEPR, PIGF, NOLC1, SLC35A1, ABI2, TUBB6, ITGB5, AOX1, EPB41L1, EPHA3, INHBE, RAB3GAP2, ZNF862, RPAIN, CCDC30, CYSLTR2,
GTF2H3, ZSWIM8, COPS8, ZNF83, ALDH3A2, DTNA, BMP15, ATP2B3, DNMT1, CCR1, CST6, NFIB, XK, CPNE6, KRT10

Down-regulated or lower (103):
PAFAH1B3 KIAA0319L UBE2L6 ERLIN1 CILP AOX1 BCR GINS1 CRYGC GABRR2 KYAT3 NALF2 NUSAP1 ADGRE5 ACHE IFNA2 CD63 CCL5 SMYD3 ADM EHD1 EPS8 FGFR2 CDC123 HFE
CRIPT PRR15L CASP6 BCKDK ZNF148 NIPSNAP1 ASIC2 FPGT CLN3 AURKA AK2 KIF1B HOXB8 CLIC3 FN1 EHMT1 CDKN1A GGA1 ETFDH BMAL1 ECPAS KLHL21 CYP1A1 HSPH1 PYGL
APOOL EIF1AX DMAC2L JMJD6 DNAJC12 NCK2 RADX DENR IGHM CNOT4 CRYGA AOAH CAPRIN2 IL16 EP300 PKLR SQOR CREB3L1 ATP2A3 GAPDH CNDP2 AKR1C1 GNG11 EID1 EIF3M
BTG3 ARID4B CNOT6 CD81 DCUN1D4 PMP22 HLA-DRA ATP6V1D ANKRD12 CORO1A GATA3 TMED10 RPN1 GZMB CASP3 AMIGO2 DSN1 NPAS2 CRB1 ATP6V1C1 CRYGB PPIL2 MELK EAF2 GOSR2
NPBWR2 RECK CAMLG
